Ebolavirus(ZEBOV)_1day_Liver_None_GSE57214
Homo sapiens, Harmonizome dataset GEO Signatures of Differentially Expressed Genes for Viral Infections

Study: GSE57214
Link: http://www.ncbi.nlm.nih.gov/geo/query/acc.cgi?acc=GSE57214
Set type: virus perturbation
Association: gene-virus associations by differential expression of gene following viral infection
Measurement: gene expression by microarray

Increased expression (300):
GDF5, ABCG4, KAZALD1, GJD4, NTM, ST6GALNAC1, NRBP1, PGAM5, LANCL3, CCL17, TREML2, RAG2, PRUNE2, OR2D2, NAT1, MEF2C, OR4Q3, LYZL6, CCDC148, DNAJC8, COL8A2, CA3, PPP2CB, EIF4G2, LRRN4,
HRH4, ZC4H2, CCDC122, NPM1, POU2AF2, DMD, HAAO, UBXN1, USP44, BPIFA1, ZFAND6, LOC101928761, CEND1, TRHR, PARK7, KLK11, MIPOL1, HEY2, MRPS9, LAPTM4A, ETF1, FBXL21P, CAPS2, RCE1, UQCRC2,
PTH1R, EPX, KRT4, FUT4, LRRC4C, C6orf89, EPS8L1, PDK1, KHDRBS2, DUSP8, SYT15, RNASET2, IGF2BP2, SIRPB1, ETFA, TSHZ3, RHAG, C1orf21, NPY5R, HMOX2, CLIP3, HMCN1, LY6G6F, LRRC19, SLC36A2,
BCL2L14, DNAJC6, ARHGAP36, NKPD1, KCNRG, CCNY, HMOX1, ANTKMT, RP1, ARHGAP27, CTDSPL, OR9A2, SLC6A5, ABCC8, SMURF2, GABARAP, SNCA, DYRK4, MT-ATP6, SUB1, SENP5, DUT, ENAH, PCDHB1, ELFN2,
SLC6A1, ZNF184, ARTN, RNF112, TTR, ZNF511, ATG3, ATP4A, CACNB4, PTP4A2, DDX50, MED26, SSB, SCNN1B, SLC25A5, STYK1, POU3F3, RWDD2A, BBS7, KPNA7, KRT36, MOSPD1, DEPDC7, CHPF, NMD3,
RAPGEFL1, LNPK, ZFYVE19, SLC4A5, C9orf72, SS18L1, HOXA3, ARHGAP29, AADACL3, OR52A5, GIPC2, MYO7B, COLEC11, ITPRID1, MT-CO3, IFIT1, RGS18, OSBPL9, KRTAP3-1, AK1, MICALL1, C6orf120, LSAMP, RAB5C, JUNB,
CABP5, KHK, TMEM204, GPR162, UNC80, CMTM3, ALKAL2, SAMD12, ANKRD1, BSND, ITGB6, CDKN2B, CATSPER1, SAMD5, TUBAL3, DLG4, OR51T1, CDH8, GHRHR, KIRREL3, PFDN2, DNAJC5B, NCF4, LIN28B, RNASE6,
IDH3G, CFAP90, SERTAD4, FBXO8, CYYR1, SCEL, DNTT, ITM2C, IL1RN, CLDN18, PLB1, SFRP2, EBAG9, RAMAC, RNF212, CRB2, RPL28, FXYD1, DPY19L4, IFTAP, ALOX15B, NDRG1, IFNA4, SLC40A1, OR5B3,
TAX1BP1, AMZ2, PPP2CA, PWWP2B, DEUP1, LATS2, SLC35F4, IGSF21, BECN1, THEMIS, PIGW, NKAP, ARHGDIB, P2RX3, ZNF558, SCUBE3, FSTL1, TSPAN12, PPM1A, ZNF277, OR6C68, SLC7A9, CNTN2, PTX3, MDGA1,
TEX56P, RHOBTB3, NGRN, KCTD11, CCDC73, ADIPOR1, SH2D2A, POP7, MTX2, NR3C2, TRAPPC1, CREM, CD37, DPYSL3, GRHL1, ASB6, UBE2E2, CGA, GPR20, FNDC11, SRRD, COTL1, RYR2, PRSS55, HPS1,
MOCS2, SULT1C3, TSPAN32, ATP10B, HARBI1, ARIH2, MYL12A, TM2D3, LOC100507656, PLCH1, RNASEL, DSCAML1, OR52A1, RNF139, TES, SMARCE1, HACD2, NAA10, ARL2BP, CFDP1, TCERG1L, SHOC2, LHX5, RAB18, AMPD1,
SAMD4A, LRRK2, JCHAIN, ADAM2, MSRB3, PCDH9, GOLT1A, TDRKH, TNFAIP8, CLCN1, MXD4, CDH19, GGCT, RBM34, JSRP1, CRH, GPR12, NCS1, MAGEB17, TEX19, CYTH3, PPID, TFDP1, HAS1, CPA1

Decreased expression (300):
ANGPT1 PLBD1 LOC728763 CCDC60 IYD APOA5 MARS1 CMC4 SLC41A3 CA7 GOSR2 ATP6V1B1 ASPDH MAPK1 SERPINC1 SRPRA ABHD10 SHARPIN NOX1 GRAMD1A TAF6L LDLRAD3 CYP2E1 OXSR1 SPEM2
DCAF4 NFKBIB HACD3 NIPSNAP1 TBXT TBL2 AQP9 SLC25A13 AP1G2 NSUN2 CIMAP1D MPP1 ERI3 CALB1 BCAP31 MFSD11 BPNT1 MINDY1 RAB3D SUMF1 HDHD2 SVEP1 CXorf38 CAPZB FERMT1
PSMD7 CPOX PLXNA1 BUB3 ANKS3 DNM3 ADGRF2P SIAH2 PRSS41 TTC19 GPR37L1 ZNF865 ALB SLC25A15 BCAM TAS2R4 SOX21 NLRP4 ADAMTSL5 C19orf12 MGLL SDC4 PMM2 PDIA3 OR1I1
NAP1L1 RAMP3 ARIH1 INHBC CORT FSTL5 KRT40 HK1 LRRC56 NIT1 ZW10 UBFD1 GPR61 GLTPD2 YJU2B SFTPB GLI3 ACVRL1 KLHL10 PABPC1L STEAP3 ABCA4 FLVCR2 TERB2 ARL8B
APTX OTOP3 CALR TWF1 ENTPD2 MUC5B TRNP1 CFTR LCAT TMPRSS9 FANCD2 TMED4 DOLK FARSA ZXDC B4GALT1 BCL2L1 TMC4 TTLL8 SGSM3 GFPT2 SEC11A SLC7A13 SLC25A18 IL20
PRELID3B METTL17 RAB7A RNF222 ZNF839 ACSBG1 ZNF541 ANKRD34A RTKN PEAR1 LONP2 RNF207 TRA2B ATP6V0A2 RSPH1 BAK1 PGGHG PGP HSP90AB1 GPC5 APOE ARG1 TMEM59 INAVA DNAJC3
RAB14 USP38 SUGP2 CASP7 RTL8B TPSG1 SPINT2 TSFM TMT1A ADRB2 ATG4B COG4 CORO1A ZNF275 DNAI4 CCNF GART INPP5J ITGB1BP2 PPP1R18 DENND4B ABI1 THOC5 CASKIN1 CLK3
PTCHD1 TMED7 PNPLA7 TTC14 ARL4C TP53I13 FXYD3 MORN4 LRPAP1 EMILIN1 PITPNA METTL8 OR1D2 GHR TNNI1 RASGRP2 DCX TSSK4 TTC9B GRIN2C ATP5F1C NEIL1 FKBPL AP1M1 RGS14
ALDH9A1 RNASE10 DDX4 EDC3 TMEM40 MASP2 ST13 LRRC66 CUX2 H2BC12 MRPL19 RASAL2 TMEM186 HSPB8 LCA5L KARS1 CNGA3 USP54 C6orf163 FBXW2 TGIF2 PRR11 PRND AMBP ADCYAP1R1
PCDH17 DRC5 UNC45B CPZ TMEM116 TP53RK SLC25A29 TRIP11 GALNT4 TMED10 ELAVL1 RNF135 LRRC42 DDA1 POLR3C DUSP29 ABHD12B DDX19A DHRS4 KRT14 RPRD1A CCDC120 TSLIG3A ARFGAP1 NME4
FEM1C H1-0 NMRAL1 YIF1B RWDD4 RIBC2 ARHGEF7 C1QTNF1 ABHD11 SRP9 DNAJB7 SDS KRTAP26-1 APOA4 RSBN1L UBE2V1 VAMP1 HOXB3 RAE1 PENK KPNA1 ACADL SHISA2 ACER1 LZTS1
ERP44 IMPDH2 SPATA18 FAM81B PSME3 RUFY4 CAGE1 HCFC2 AHSG TRIM72 AMPH LIAT1 SOX10 ELF2 VPS8 DDOST UHRF1 FSCN3 ZNF516 ABHD3 DIAPH3 NOS3 LYPD6B GCNT7 BTBD17
